Organism: Homo sapiens
Source: Enrichr library LINCS L1000 Chem Pert
Set type: genes differentially expressed after treatment with a drug or compound
Resource: https://clue.io/

Up-regulated or higher (34):
- GAPDH (glyceraldehyde-3-phosphate dehydrogenase)
- CORT (cortistatin)
- CDC25C (cell division cycle 25C)
- NQO2 (N-ribosyldihydronicotinamide:quinone dehydrogenase 2)
- TRIM13 (tripartite motif containing 13)
- AKR1C1 (aldo-keto reductase family 1 member C1)
- PRKCI (protein kinase C iota)
- PKLR (pyruvate kinase L/R)
- EPAS1 (endothelial PAS domain protein 1)
- KIF20A (kinesin family member 20A)
- CCL25 (C-C motif chemokine ligand 25)
- UGGT1 (UDP-glucose glycoprotein glucosyltransferase 1)
- EDA (ectodysplasin A)
- PCM1 (pericentriolar material 1)
- AKAP9 (A-kinase anchoring protein 9)
- NPHP4 (nephrocystin 4)
- RPA1 (replication protein A1)
- BDKRB2 (bradykinin receptor B2)
- GUCY1B1 (guanylate cyclase 1 soluble subunit beta 1)
- WASHC4 (WASH complex subunit 4)
- CCDC25 (coiled-coil domain containing 25)
- ADH5 (alcohol dehydrogenase 5 (class III), chi polypeptide)
- EFCAB11 (EF-hand calcium binding domain 11)
- GUCY1B2 (guanylate cyclase 1 soluble subunit beta 2 (pseudogene))
- ASRGL1 (asparaginase and isoaspartyl peptidase 1)
- NPEPL1 (aminopeptidase like 1)
- PRR16 (proline rich 16)
- RREB1 (ras responsive element binding protein 1)
- CPNE6 (copine 6)
- DTX2 (deltex E3 ubiquitin ligase 2)
- REEP4 (receptor accessory protein 4)
- NRG1 (neuregulin 1)
- DKK3 (dickkopf Wnt signaling pathway inhibitor 3)
- BTF3P11 (basic transcription factor 3 pseudogene 11)

Down-regulated or lower (28):
COMMD8, CHD3, HSD17B12, ITGB5, GNG11, IGFBP1, CASP10, ATXN7L1, SGCB, DNAH17, ERAP1, TNFRSF4, TBC1D1, CALU, RNMT, DOCK6, NRCAM, NRXN2, CCND3, ACTL8, CHD8, HHLA1, ANXA11, B3GALT1, EPB41L2,
ITGB2, GRM1, ABCC8

Set: CPC009 MCF7 6H-BRD-K61981833-10.0
